# CPC019 HA1E 6H-BRD-K50204028-10.0

Organism: Homo sapiens
Source: Enrichr library LINCS L1000 Chem Pert
Set type: genes differentially expressed after treatment with a drug or compound
Resource: https://clue.io/

Up-regulated or higher (42):
- BMP10 (bone morphogenetic protein 10)
- PRPF4 (pre-mRNA splicing tri-snRNP complex factor PRPF4)
- BLOC1S1 (biogenesis of lysosomal organelles complex 1 subunit 1)
- CPN2 (carboxypeptidase N subunit 2)
- ENSA (endosulfine alpha)
- ASPN (asporin)
- ACHE (acetylcholinesterase (Yt blood group))
- FGFR3 (fibroblast growth factor receptor 3)
- NR0B1 (nuclear receptor subfamily 0 group B member 1)
- KCNK7 (potassium two pore domain channel subfamily K member 7)
- BMAL1 (basic helix-loop-helix ARNT like 1)
- APBA1 (amyloid beta precursor protein binding family A member 1)
- DPF2 (double PHD fingers 2)
- ZNF862 (zinc finger protein 862)
- AURKA (aurora kinase A)
- NTRK2 (neurotrophic receptor tyrosine kinase 2)
- DPP4 (dipeptidyl peptidase 4)
- NR0B2 (nuclear receptor subfamily 0 group B member 2)
- ACTL7A (actin like 7A)
- ARIH1 (ariadne RBR E3 ubiquitin protein ligase 1)
- DMWD (DM1 locus, WD repeat containing)
- ATN1 (atrophin 1)
- CTRB2 (chymotrypsinogen B2)
- FKBP1A (FKBP prolyl isomerase 1A)
- INO80B (INO80 complex subunit B)
- HESX1 (HESX homeobox 1)
- ADCK2 (aarF domain containing kinase 2)
- BMP1 (bone morphogenetic protein 1)
- ARID3B (AT-rich interaction domain 3B)
- EPOR (erythropoietin receptor)
- CEP76 (centrosomal protein 76)
- BLNK (B cell linker)
- CNDP2 (carnosine dipeptidase 2)
- EHD2 (EH domain containing 2)
- APOBEC3G (apolipoprotein B mRNA editing enzyme catalytic subunit 3G)
- TAPBPL (TAP binding protein like)
- CIB2 (calcium and integrin binding family member 2)
- GOLGA2 (golgin A2)
- IGHM (immunoglobulin heavy constant mu)
- PPP6R1 (protein phosphatase 6 regulatory subunit 1)
- C1orf35 (chromosome 1 open reading frame 35)
- HTRA1 (HtrA serine peptidase 1)

Down-regulated or lower (26):
- ADM (adrenomedullin)
- ALDH6A1 (aldehyde dehydrogenase 6 family member A1)
- ARHGAP26 (Rho GTPase activating protein 26)
- BLMH (bleomycin hydrolase)
- CA14 (carbonic anhydrase 14)
- CCNC (cyclin C)
- CDKN1A (cyclin dependent kinase inhibitor 1A)
- COMT (catechol-O-methyltransferase)
- CRHR2 (corticotropin releasing hormone receptor 2)
- CXCL2 (C-X-C motif chemokine ligand 2)
- DYRK1B (dual specificity tyrosine phosphorylation regulated kinase 1B)
- ELK1 (ETS transcription factor ELK1)
- F11R (F11 receptor)
- FSTL3 (follistatin like 3)
- LHX3 (LIM homeobox 3)
- MFNG (MFNG O-fucosylpeptide 3-beta-N-acetylglucosaminyltransferase)
- NPAS2 (neuronal PAS domain protein 2)
- PARP2 (poly(ADP-ribose) polymerase 2)
- RAB11FIP2 (RAB11 family interacting protein 2)
- SLC1A4 (solute carrier family 1 member 4)
- STX1A (syntaxin 1A)
- TAF6 (TATA-box binding protein associated factor 6)
- TEDC2 (tubulin epsilon and delta complex 2)
- TMED10 (transmembrane p24 trafficking protein 10)
- ZWILCH (zwilch kinetochore protein)
- ZWINT (ZW10 interacting kinetochore protein)
